Gene set: CPC014 PC3 6H-BRD-A59145032-10.0
Species: Homo sapiens
Database: Enrichr library LINCS L1000 Chem Pert
Set type: genes differentially expressed after treatment with a drug or compound
Resource: https://clue.io/

Up-regulated or higher (33):
ATP6V1E1, HOMER2, ALDOB, MELK, ANGEL2, CLN3, PTMA, BSPRY, PMP22, SMNDC1, RNF34, HSP90B1, APAF1, ERGIC3, PHGDH, NREP, NPBWR2, ZNF329, SYNGR3, IGHM, DMWD, ZNF586, EP300, PTK2B, POLD4,
IGFBP2, CEP97, HSPH1, CDHR1, DICER1, PSMB10, ANGPT2, ARID1A

Down-regulated or lower (16):
- DLEC1 (DLEC1 cilia and flagella associated protein)
- STAT5B (signal transducer and activator of transcription 5B)
- ZNF365 (zinc finger protein 365)
- ASMT (acetylserotonin O-methyltransferase)
- NPR2 (natriuretic peptide receptor 2)
- OXCT1 (3-oxoacid CoA-transferase 1)
- ATP6V1F (ATPase H+ transporting V1 subunit F)
- COX7A2 (cytochrome c oxidase subunit 7A2)
- PTPRA (protein tyrosine phosphatase receptor type A)
- TEAD3 (TEA domain transcription factor 3)
- CDC42BPA (CDC42 binding protein kinase alpha)
- HSPA13 (heat shock protein family A (Hsp70) member 13)
- AURKA (aurora kinase A)
- SRC (SRC proto-oncogene, non-receptor tyrosine kinase)
- ABHD2 (abhydrolase domain containing 2, acylglycerol lipase)
- PKP3 (plakophilin 3)
